# esculetin-3120

Organism: Homo sapiens
Source: Harmonizome dataset CMAP Signatures of Differentially Expressed Genes for Small Molecules
Set type: small molecule perturbation
Association: gene-small molecule associations by differential expression of gene following small molecule perturbation
Measurement: gene expression by microarray

Increased expression (98):
ABCB4, ACACB, ACAN, ACVR1B, ADD2, ADGRL1, AKAP4, ANGPTL2, ANKMY1, AP5S1, APOBEC1, ARHGAP33, ATP6V0A2, B9D1, BCAS3, CACNB2, CAMKMT, CD2, CD47, CEACAM3, CELSR3, CENPT, COL4A3, CTNNA1, CYB5R2,
DEPTOR, EHD1, ENDOD1, EPHB2, ERAP1, FABP3, FASLG, FBXL18, FLOT1, FOXG1, FOXRED2, FSTL3, GALNT10, GID4, GPR153, H4C5, HHLA1, HOXA1, HOXA4, HTR1F, ICA1, ICAM1, IDS, IL16, IL36G,
KCNJ14, KRT86, LHFPL2, LLPH, LRRN3, MAP4, MFSD6, MMP1, MOB3B, MPZL1, MTMR10, N4BP2L2-IT2, NFATC1, NFKBIB, NMT2, NPTX1, OMG, OTUB1, PLCD1, PLPBP, POU3F4, PPARD, PRELID3A, PSG9, QTMAN,
RASGRP2, RDH5, RECQL5, RGSL1, SAFB, SEMA4F, SGCB, SIPA1L3, SLC11A1, SRR, ST3GAL4, SYCP2, TGFB1, TMCC2, TRIM3, ULBP2, ULK4, VPS41, YPEL1, ZER1, ZNF287, ZNF324, ZNF688

Decreased expression (96):
ABCA7, ABCC2, ACOX2, ASPSCR1, AXIN1, B3GNT1, BAHCC1, C14orf93, CBR3, CCNT1, CDCP1, CDKL3, CNTLN, CORT, CPTP, CXCL2, DCAF13, DGKE, DNAAF11, DOLK, EEF1A2, ELMO3, ENO3, EXOC6B, FHIT,
FLJ21369, GAMT, GJA1, GNG4, GPR19, GPR3, GRIP2, H1-3, H1-4, H1-6, H2BC10, H2BC11, H3C2, H3C8, H4C3, HERC6, HIVEP3, HNRNPA3P1, HTR2B, IGF2BP2, IGLV1-44, IL12B, INO80D, IQSEC2, JMJD4,
KLF13, KLHL28, KLRG1, LTBP3, MRPL24, NAG18, NCS1, NECAB3, NECTIN2, NTHL1, PCDHGB5, PIP, PLCB4, PLCL1, PLK1, PRKCZ, PSKH1, PTDSS2, RAB3D, RANBP17, RAP1GAP2, RCAN3, RNF126P1, SALL2, SCARB1,
SCML2, SIK1, SMR3A, SPTLC3, TAS2R4, TIAM2, TIGD6, TRAF1, TRPV6, TSPAN32, UNC93B1, UPK3A, WNT16, ZDHHC24, ZFHX3, ZHX2, ZMAT5, ZNF234, ZNF408, ZNF492, ZNF862
